# NRL DEFICIENCY MOUSE GSE4051 CREEDSID GENE 263 DOWN

Organism: Mus musculus (genes given as human orthologs)
Source: ChEA3 benchmark signatures
Content: genes that go down after a single transcription factor is knocked out, knocked down or overexpressed (GEO study)

Genes (247):
HUNK, KCNC2, ARHGAP21, ZDHHC14, PSD2, SIPA1L3, IGIP, MIAT, FTX, SH3BGRL, EGR3, HPRT1, TUBB4A, AFF3, LRIF1, CCN1, FOS, E2F7, PGK1, NR2F1, LRCH2, PLEKHA6, AKAP12, ROBO1, H19,
GLDC, PRKAR2B, LIN7A, SLC27A2, ARHGAP44, CELSR3, RP1, CCDC88A, CERS6, PRKCA, ADAMTS20, COL6A1, F2R, DUSP16, CHDH, GPC2, LRRFIP1, B4GALT1, SCUBE3, ELMOD2, SNORD47, MKI67, HAUS1, GPRASP1, RPGR,
TFAP2C, DCLK1, LEKR1, GRIA2, NCAPG2, CTNNA2, SEC23IP, POU4F1, EHBP1, PIK3R3, RET, PHYHIPL, EGR2, FOSB, EGR1, SHISA2, CD200, SLC38A6, DCAF13, RHO, CADM1, GAD1, RPL31, PLA2G7, KLHL4,
HOXC8, SPATA1, ITGB8, PHLPP1, RBM20, TSPYL4, GNB1, CRABP1, NINL, SNHG14, PSMD14, BRMS1L, KCNB1, RUNX1T1, NR2E3, FAT1, EBPL, REEP6, PDE6B, WNK3, RAI2, IL1RAPL1, RND3, APC, NDUFS2,
AUTS2, JARID2, GLRA2, SULF2, TUBB2A, RS1, ADAMTS4, HIVEP1, PURG, SLC6A1, TSLIG3B, NSG2, VLDLR, PLEKHA2, TFAP2A, SEMA4G, MEGF10, FRMD4A, SYT4, KRT73, RIMS1, RECK, KLHL7, LANCL2, TMEM18,
LRATD2, CC2D2A, DEFA5, MICAL3, PADI2, D2HGDH, CHODL, STARD6, TSPAN6, KDM1B, XIST, NAF1, AP1S2, SAMD7, SNX10, NDRG4, DNER, TLCD3B, TRAPPC8, ABCA5, TEAD1, TLCD5, DACH2, GRM7, GJE1,
NEUROG2, YPEL4, WDHD1, GJA1, PCDH7, BNIP3, NRBP2, ESYT2, CCDC126, ZFC3H1, MYO9A, ZGRF1, RORB, SREK1, PDC, PLPPR4, DENND4C, TMTC2, LPAR4, DYRK2, NEGR1, SCN3A, CDH11, CD164, SKIDA1,
AP2M1, ADGRL3, ST6GAL2, CST3, LRP4, PTPRD, SELENOP, NRL, PKD2, CEP19, NALF1, FSTL5, PERP, RALYL, PPA2, LHFPL6, GCA, PHLDB2, BASP1, SAG, SYNPR, VOPP1, CBLN2, AP3S1, WSB1,
ISL1, CACNA1D, HYCC1, ENO1, CTNND2, MEIS2, GNGT1, PRKD1, ZFP57, MAB21L2, SERTAD4, MGAT5, RBMS1, PXDN, ZFHX3, MLF1, FMNL2, NHLH2, MAN1C1, DIRAS2, PSAT1, CNGB1, CADPS, PCDH17, DNAJA1,
CELF4, PIGP, ASXL3, GNG3, PTPRZ1, ROM1, PEX7, TMEM87A, ASCL1, FUS, RAPH1, FNBP1L, PAX7, TSLIG3A, ADAMTS1, FAT4, ARMCX2, TFAP2B, EVI5, BEX1, PDGFD, CTR9
